Experiment: ARID3A OE MOUSE GSE56853 CREEDSID GENE 1338 DOWN
Species: Mus musculus (genes given as human orthologs)
Database: ChEA3 benchmark signatures
Content: genes that go down after a single transcription factor is knocked out, knocked down or overexpressed (GEO study)

Genes (193):
FBXO2, WSB1, PTTG1, DDX3Y, RAB24, CHRNB1, FAM13B, KANK3, CSAD, UTY, SFXN3, MYL7, COX7C, PPP1R14D, SEPTIN1, PLSCR1, ADRB2, ROBO4, TMEM208, RPL5, DDIT4L, PYGL, TAF1A, LY6H, MVK,
PTGER2, STRA8, NDRG1, CCNL2, JAM2, MAPT, COL4A1, B3GALNT1, ABLIM1, LMCD1, TNNI3, ST8SIA1, BHMT2, SH3BP1, AIRE, MT4, PLAAT3, SLC35B3, PGA5, PFKP, SPR, AMPD3, CALHM5, TNFSF9, SFI1,
HMGN3, CDKN2A, RAC2, CHKA, TMPPE, SLC47A1, RAB6B, KLF4, PIMREG, STARD4, SLC11A1, SHISA2, KLK1, ACVRL1, COMMD2, MYL4, MRAS, DHRS1, EFHD1, PCOLCE2, RTN1, ACKR3, RGCC, ST3GAL4, SLC3A1,
RPL12, TGFBI, SMARCD3, ACSL6, B3GALNT2, HEBP1, TMEM163, SNHG5, LAMA1, MSMO1, TM6SF1, FAM193B, LIPC, TBX3, PCSK6, GPS2, PARP6, SAPCD1, WNT6, TGM2, PEX3, PDK4, NFIB, TMLHE, FZD5,
RAPGEF3, CRTAC1, MEP1B, BAZ2B, CEACAM1, ANXA8, TIA1, NFE2, CDC42EP3, TNS1, SNORD47, CALB2, BMP4, FMR1NB, MITF, INHBB, FNBP4, TMEM179B, EAF2, GSTA3, RSRP1, SNCG, PDE8A, MBNL1, TMEM39A,
RDH11, PPOX, SMAD7, VEGFC, PPIC, CIRBP, EMP1, IL5, RERG, HACL1, CATSPERZ, CERS4, NAA11, SLC5A11, DAZL, SNHG1, FOS, MSRB2, PMVK, HAL, HOXC4, CYP2S1, SFRP1, TM7SF2, HSD3B7,
KLF5, RPS13, EOMES, MAT2A, DCBLD1, KDELR3, SNHG11, CBLN1, PECAM1, ACAA2, GAS5, NSUN4, ABCC8, BCAR3, F13B, HYPK, CLK1, STAM, SPIN4, CMTM7, IFT20, ROR2, MCCC2, PRPF39, TNFSF13,
GABARAPL2, TRAIP, PRP4K, A2M, H19, AURKC, CAMK1D, BHMT, HNRNPDL, TMEM51, FHIT, CLCN2, ITPKA, RCN1, RPL3L, SLC38A5, PROS1, CCNG2
